Organism: Homo sapiens
Source: Enrichr library RummaGEO DrugPerturbations 2025
Set type: genes differentially expressed after treatment with a drug or compound
Resource: https://rummageo.com/

Up-regulated or higher (729):
MRPL20 SAMD13 CAPN7 CTNNA2 ANGEL1 MSN MKRN3 AAMP HOXC10 CLCN6 TLE6 GRIK3 DDX39B INTS1 FAM107A CELSR2 CCDC8 RGS11 EPHB4 CDKN2A CUL4B AURKAIP1 PLXNA3 FSD1 ALDH18A1
INTS11 FAM86B2 SLC28A3 TAF1C ENGASE EMILIN3 IGSF21 AEBP1 RUSF1 FBLN1 CLSTN1 YJEFN3 MMP24 RPS18 METTL6 FBXL2 GAREM2 RERE FLII S100A14 INSRR NEFH HRH3 CRB2 RNF215
CAPN10 PABIR3 ADISSP SLC4A7 LSM4 RPS7 PRKCA TMEM237 GDAP1L1 WSCD2 DHX40 ROGDI INSYN2B PCSK5 TAF15 POLE NECAB1 CRTAP ATP6V1G2 MMP2 TMEM98 HMGA1 XCL1 GSTM2 CFAP20DC
MAGEA12 CHKB PPM1G HNRNPM RPL36 CDHR1 SUMO2 ZNF711 CMTM3 EHMT2 CSPG5 HMGN2 ITGB1BP2 FBXO17 RAB42 PTK7 OBSL1 SLC12A5 TMSB4X F2R LRRC34 GSC2 SLC25A6 GHDC KLHDC3
TMEM43 STRA6 RPL22 NKX2-4 COL9A2 NPIPA2 GOLGA8A P3H1 CRMP1 LAG3 SLC35D2 CARMIL2 TP53I13 PRIMA1 SLC25A1 ZFR2 PTPRS LLGL1 PM20D1 BCL11B GPRASP2 PBX2 SSRP1 PNMA8A MAPK8IP3
FOXRED2 CLSTN2 CISD3 RAN ARMC9 DISP3 ADAM23 GIGYF1 FAM135B DTD1 H1-2 LURAP1 HOXC11 H2BC26 POU5F1B DBN1 SLIT3 DNMT3A TRIOBP TPM4 FANCD2 LOXL3 UCKL1 DNAAF3 RPS10
PXDN SLC44A5 RIMS3 HIF3A TMEM230 ZNF354C SMARCA1 CDK5RAP3 NOMO1 DVL3 KIF26A SORCS2 CEP131 SELENOH SEZ6L SLC23A1 SLC66A3 PTPRU DNMT3B BMP5 PLCD1 GPR173 CUL7 HOXC6 REEP2
VARS2 NCKIPSD NKTR GREB1 GALNT2 ARL17B FZD8 PLEKHA4 DNM1 ZC3H7B ZNF532 CAVIN4 PCNT ZRANB3 SEMA3G ZNF580 YPEL1 TSC2 MAGED1 MSL3 SORBS3 MAP4K2 COLGALT1 EIF3L SLFNL1
NOP56 STEAP3 NCAM2 ZNF879 EIF5A2 PRSS35 NFE2L3 H3-3B GRIK5 CARMIL3 MTA1 STAC2 PNN ALDH16A1 BCAP31 SLC4A3 CRACD DRAXIN PTGFRN CASZ1 CTSB TBX3 MCTS1 NBEAL2 NUDT1
GABRA3 HMGN1 ANTXR1 EGFL8 XRCC5 PTMA RPL37A SLC27A6 HNRNPK ZNF385B AGO1 NT5M PRAME NT5DC2 HADHA LPAR2 STK11IP KRT3 ATP9A SSX4 NUCKS1 CLIP3 DIS3L2 PHC1 PIK3R2
FUS SYNE2 SAMD1 GPR158 ZMYM3 CYP11A1 ARHGAP44 GPR108 PRKX CHD6 ACTL6A AGPAT4 SREBF1 SSC4D SARM1 PXMP2 CCAR2 SEMA4D SPINK5 CHGA PLXND1 IFT27 B4GAT1 NUDT7 APOE
FAAP20 RPL36A-HNRNPH2 CD55 GCSH MCM3 FAM240C YWHAQ RFLNA PHOSPHO1 STK32B RPS29 UGGT1 EEF2 SLC25A5 KATNB1 GSTZ1 NPIPB7 GOLGA8T AKAP14 ABCC5 CDH23 SLC5A6 KNTC1 SUSD2 SEZ6
GOLGA8H DPF3 MAGEA6 SPNS1 SFI1 LARGE1 TRIM37 RTL8C OSGEP LZTS1 ADAMTS3 SELENON MFGE8 LPCAT2 ZNF395 GCDH AMPH GGT7 KIF22 SMARCA4 CPSF1 NDN FZD2 MTHFD1 BRSK2
HNRNPA3 SEC22C FYCO1 HYAL2 PABPC1 SCMH1 IGFBP4 RPL32 HSPG2 MAPK3 A1BG CBX1 SMPD4 NR2F2 RPS28 NMT2 CEP250 STIMATE-MUSTN1 REC8 TOP2B XRCC3 DOC2A SEPTIN6 HDGFL2 DDX43
TMEM18 ARMCX4 HEATR6 TNNT1 PTPN23 CHD3 ATP8B2 GNAS NYNRIN PHF10 RASSF2 ACOX2 CCDC9B GAL3ST3 SCD METTL9 GUCY1A1 MZT2B GNG8 TBCD GTPBP3 POU6F1 GNL2 RCN3 EYA3
LRCH2 SPAG16 POGLUT2 DPYSL5 ZNG1A OST4 STK25 DOCK1 KDM1B HSD11B2 PRPSAP2 ZNF423 PTPRF USP11 COMMD4 IFT22 EXOC3L4 TUBA1A PLEKHG4 TXNDC5 RPSA RPL15 DRC8 FBXL15 PCDHB12
PARP1 MAN2B1 GDPD3 LRRC75B PNMA2 SLC2A11 ATRAID VBP1 FBRSL1 ABCC1 RILPL2 C8orf88 ATAD3B EIF4G1 FAM86B1 H1-0 S100A9 PTOV1 DLK1 GRM4 PLP2 CDH24 DUT PIF1 OLFML3
SAPCD1 MAPKAPK3 PHKA2 DNAJC5 ACOT7 TMEM151B ST8SIA2 PABPC1L LHFPL3 VWCE COLQ NEK9 REXO5 MAP6D1 BEX4 CARS2 COL8A2 MEX3A PKP2 RBM6 PCED1A KCNC1 DROSHA EVL RPL23A
PHGDH GAA LAMC3 MDGA1 ING5 XYLB TRO LZTFL1 GRIA1 MYL6B TMEM35A HHAT HFM1 DLX4 IL27RA DUSP28 RPS4X PRXL2A SALL4 AP3B2 ZDHHC9 FLOT2 TM9SF2 TADA3 RASA3
CCDC188 NPTX2 LMBR1 PPP1R16B IFT122 WDR6 WIZ IARS2 HSD17B12 PFN2 GPC6 CKB C22orf39 UBE2L6 MTURN LRIT2 TMT1A HAPLN3 FRAS1 RPL41 COCH RPL37 HOXA7 MGAT5 GSE1
CADM3 STT3B ATP6V1E2 BCR KCTD19 GNAO1 FBXO27 HTR6 XDH ARHGAP23 AP2M1 GPC2 CDON SERPINE2 HPDL CAVIN1 SF3A1 RANBP1 SLC44A2 PYGL UGGT2 NCAM1 GSPT2 SEMA4A ZDHHC22
MBOAT2 RPS15A NBPF8 DDX51 MSANTD3-TMEFF1 ITGB5 ABCC8 FUNDC2 PKN2 UNC13A NEK4 SCFD2 BAG6 SRSF12 GPRASP1 SLC25A29 CACNA1S FANCE POLR2F TSPAN6 FBXO2 MAP4K1 MYH3 SPTBN2 MVP
ATAD3A DNAAF9 HNRNPR PPP2R3B VPS35L IFT80 LIN7A ZNF362 RSKR MBTPS1 ARGLU1 ADAMTS14 HOXC9 MGAT5B CUL4A PDPN PCGF2 GOLIM4 RXFP3 CERCAM HNRNPH1 UQCC5 ARMCX5-GPRASP2 HNRNPLL PLD2
SEMA5A FRMD3 FOXN4 CACNB1 HOXC13 RCAN2 ADRA2C UNC13D TTLL6 SNRPD2 TBC1D3L FLNA TLCD3B SMARCE1 ELFN1 FAIM2 NINL UBXN4 ERFE ANGPTL2 HDGF MRPS25 RPAIN SALL2 CHN1
CSAG1 MLLT6 ELP2 MCCC1 ZDHHC8 MZT2A CDH11 TEAD3 TET1 H1-10 ILF3 L3MBTL1 NPIPA9 UPF3A PGLS MAGEA10 MAGEL2 ANKRD10 CLASRP DVL1 PLCB2 RFX3 MLXIPL TCEAL2 XKR6
RPSA2 PAGE5 CBLN1 HTATSF1 IQGAP3 PAICS BMP1 SRSF1 WNK2 AFAP1L1 IPO4 RPS11 CDC20 EEF1G TOP2A RTEL1 PGM1 ANAPC5 MT1X MAGEC1 ARL6IP6 GGT5 AK3 KLHDC8B HTRA1
IGSF3 HESX1 POLE3 C1QL1 PPIL2 APOC1 PFKL FAM171A1 MAZ CNRIP1 PRDX2 PI4KA SCN5A SLC9D1 ABCC6 MAPK12 WWOX TMEM123 SUPT16H WDR46 ENO1 SPCS1 COLEC12 CD58 RTBDN
KAT2A TMA7 CPNE6 SLC44A1 NME2 EML3 CYBRD1 RTN4RL2 HDAC6 ASIC2 DTX3 GABRB3 APH1B TM6SF2 KREMEN1 APEX1 MAGEA4 NFATC2 DDX18 KCTD15 TNFRSF13C TRPV2 CAND2 H2AC6 TBC1D3B
NFATC4 SIN3B MEIS3 PPP1R9B GXYLT2 EML2 PRMT1 RCOR2 TRIM45 MAGED4 ISLR2 MSI1 PLCXD1 TNK2 KIF5A CENPV PDIA6 TMEM94 NUBPL PPP1R3E VARS1 SRMS TCN2 DDB1 PPP4R4
LGR6 DGLUCY MAGED4B ANP32B

Down-regulated or lower (596):
A1CF AAR2 ABHD17B ABHD2 ABI1 ACSL5 ACY3 ADAM2 ADCY8 ADGRD1 ADGRE5 ADIPOR2 AFF4 AFTPH AGTR1 AGXT AHR AKR1C3 AKR1C4 AKR7A3 ALKAL1 ALPK1 ALS2 AMMECR1L ANKS4B
ANXA10 ANXA13 AP1G1 APEX2 AREG ARFIP2 ARHGAP26 ARHGAP29 ARHGDIB ARL5B ARMC7 ARPC1B ARSL ASAH2 ASAH2B ASB6 ASB7 ASB8 ASGR2 ATG16L2 ATOSA ATP10B AURKC AZIN1 B3GAT1
B3GNT6 B9D2 BACE1 BAG1 BATF BCAN BCAR1 BCAR3 BCL7B BCL9 BIRC3 BMP4 BORCS6 BRCA2 BTBD10 BTN1A1 BUD13 C1orf87 C2orf42 C2orf69 C4orf33 CAPN5 CARD10 CARD6 CARS1
CBFA2T3 CCDC149 CCDC87 CCL20 CCND1 CCNT1 CCSER2 CD74 CDC42SE1 CDH12 CDH17 CDR2 CEACAM1 CEBPG CGN CGRRF1 CLDN12 CLDN18 CLEC1B CLEC2L CLN8 CMPK1 CNMD COA4 COA7
COMMD5 COPS5 COQ10B COX7B2 CPEB4 CPLX2 CREB3L1 CREB5 CREBL2 CSNK1D CSTF1 CT45A5 CTDP1 CX3CL1 CXCL1 CXCL5 CYCS CYP2E1 CYREN DAB2 DCAF12L1 DCAF8L2 DCLRE1C DCTN4 DDIAS
DHRS3 DHX29 DHX32 DISP1 DMKN DPEP2 DPYSL4 DSG4 EDN1 EIF2AK3 ELAPOR1 ELOF1 ENG EPC1 ERLN ETFRF1 EYA4 FADD FAM114A1 FAM163A FAR2 FASTKD5 FBH1 FBXL5 FBXO33
FBXO34 FBXO38 FBXO5 FECH FERD3L FERRY3 FFAR2 FFAR4 FGA FGFR1 FHIP1B FIGNL1 FLRT3 FMOD FOLH1 FOXI3 FREM2 FRK FRY FUCA2 FUT4 FUT6 GABARAPL1 GABRB2 GAK
GALE GARIN1B GAS2 GC GCC2 GCLC GCLM GCNT3 GFRA3 GGPS1 GLI3 GLYATL3 GOLT1A GPANK1 GPAT2 GPR50 GRAMD4 HARS1 HAS2 HAUS3 HECW1 HELT HFE HGD HLA-A
HLA-B HLA-DMB HLA-DRB5 HNF1A HOOK1 HPN HSBP1L1 HTR2C HTR4 ICAM2 ICE1 IDH3A IGF1 IGFBP1 IGFBP3 IGHMBP2 IHH IL15RA IL1R2 IL23R IL36R ING3 INHBA INTS15 IRAK4
ITPKC KANSL2 KBTBD12 KBTBD2 KBTBD4 KCMF1 KCNA1 KCNA2 KCNE4 KCNJ16 KCNK9 KCNQ1 KCTD12 KCTD18 KDSR KIAA0232 KIF3B KIFBP KLHDC7B KLHL41 KLHL42 KLK15 KLRF1 KMT5B KRCC1
KRTAP19-1 KRTAP20-4 KTI12 LAMA4 LAMB3 LEMD3 LIPH LIPT1 LNX2 LRRC56 LRRC73 LTB LYLDT1 LYSMD3 LYST M6PR MAP3K14 MAP3K9 MARCHF3 MASTL MBD1 MBLAC2 MCTP1 MED17 MEI4
METTL4 MFAP3 MICA MICB MIER3 MKRN1 MLXIPL MOB2 MOB3A MORC1 MOXD1 MPPE1 MRFAP1 MRGPRE MS4A8 MTG2 MTX2 MUC13 NAGS NARS1 NCOA4 NCOA5 NEGR1 NEURL3 NR1I2
NRAS NRBF2 NRIP3 NXPH1 OCIAD2 OR2I1 OR2L13 OSBP OVCH1 OVGP1 OXTR PADI1 PAF1 PARP8 PCDH15 PCDHA3 PCDHA8 PCDHGB5 PCED1B PDK4 PF4V1 PGBD2 PGCKA1 PGM2L1 PGR
PHAX PHF23 PHRF1 PI4K2A PIGC PIK3R1 PIK3R3 PIM3 PIP5K1B PITRM1 PLA1A PLAGL1 PLEKHA1 PLEKHG7 PNKD PNPLA8 POF1B PPM1B PPME1 PPP1R15B PPP4R3C PPP6R1 PRAG1 PRDM1 PRDM4
PRLHR PRLR PRMT2IP PROC PRRT1B PRSS8 PSMB9 PTF1A PTGES PTGS2 PTHLH PTPN3 PTPN6 PTPRM PUS3 PYROXD1 RAB11FIP1 RAB17 RAB21 RAB30 RAB35 RAB3B RAB40C RAB6A RAD51AP1
RAPGEF3 RBM23 RBM48 RBM7 REEP3 RELT REPIN1 RESF1 RETREG3 RGPD1 RGPD2 RHOG RIC8A RIMBP3B RIMKLA RLIG1 RNF103 RNF11 RNF139 RNF14 RNF144B RNF212 RNF4 RNF6 RPP38
RPUSD1 RRS1 RUNDC1 SAA2 SACK1D SAMD12 SAMD9L SAR1B SCYL2 SDHAF2 SDR16C5 SEC16B SECISBP2L SELENBP1 SERPINA6 SERPINB1 SERPINB9 SETX SLBP SLC18A2 SLC22A3 SLC25A44 SLC26A1 SLC35A4 SLC38A2
SLC38A4 SLC39A8 SLC49A3 SLC67A2 SLC6A13 SLC6A18 SLFN11 SLFN5 SMAD1 SMAD4 SMAD5 SMAD7 SMIM15 SMIM31 SMIM44 SNAP25 SNX11 SOS1 SOX14 SP4 SPATA2 SPATA21 SPINK1 SPNS2 SPRTN
SPRY1 SPRYD3 SPTY2D1 SPX SRP19 SRXN1 ST18 STEAP1B STK17A STK38L STOML1 STOML3 SYTL2 TACC1 TADA2B TAMALIN TANK TAS2R10 TBC1D3D TBC1D3I TBK1 TCP11L2 TERT TEX101 TFF1
TFPI TGFBRAP1 THEM5 THEMIS2 THNSL2 TIFA TIGAR TINAG TINAGL1 TIPARP TIRAP TLE4 TLL1 TLR1 TMEM106C TMEM127 TMEM144 TMEM182 TMEM184C TMEM186 TMEM200A TMEM252 TMEM263 TMEM60 TNFAIP3
TNFRSF21 TNIP2 TPRG1L TREML4 TRIB3 TRIM23 TRIM26 TRIM29 TRIM4 TRIM43 TRMO TRPM6 TSG101 TSSC4 TUFT1 TUNAR TXNDC11 TXNDC9 TXNL1 TXNRD1 UBD UGT2A3 UGT2B15 UGT2B4 UGT2B7
UNC50 URGCP USP38 USP47 VDR VNN2 VWA5A WBP1L WDR1 WDR37 WEE1 WNT5B XBP1 XKR8 YTHDF1 YTHDF2 ZBED8L ZBTB21 ZBTB41 ZBTB45 ZBTB49 ZDHHC16 ZFP57 ZFP82 ZFPM1
ZFX ZIM3 ZKSCAN5 ZMAT4 ZNF16 ZNF225 ZNF257 ZNF274 ZNF28 ZNF324 ZNF383 ZNF410 ZNF420 ZNF44 ZNF45 ZNF480 ZNF486 ZNF518B ZNF547 ZNF549 ZNF569 ZNF582 ZNF583 ZNF584 ZNF585A
ZNF610 ZNF611 ZNF613 ZNF622 ZNF644 ZNF672 ZNF680 ZNF7 ZNF701 ZNF707 ZNF718 ZNF721 ZNF746 ZNF776 ZNF786 ZNF800 ZNF850 ZNF92 ZRANB1 ZSCAN32 ZSWIM3

Set: GSE195663 7 V 3 CISPLATIN HUMAN
Study: GSE195663
